LJP007 HEPG2 24H-CGP-60474-1.11
Homo sapiens, Enrichr library LINCS L1000 Chem Pert

Set type: genes differentially expressed after treatment with a drug or compound
Resource: https://clue.io/

Up-regulated or higher (101):
- SKAP2 (src kinase associated phosphoprotein 2)
- DUSP22 (dual specificity phosphatase 22)
- EPCAM (epithelial cell adhesion molecule)
- PNMA8A (PNMA family member 8A)
- PLA2G2A (phospholipase A2 group IIA)
- SYT1 (synaptotagmin 1)
- RUNX3 (RUNX family transcription factor 3)
- KCNJ16 (potassium inwardly rectifying channel subfamily J member 16)
- RCAN1 (regulator of calcineurin 1)
- GOLM1 (golgi membrane protein 1)
- GNPTAB (N-acetylglucosamine-1-phosphate transferase subunits alpha and beta)
- HSPB8 (heat shock protein family B (small) member 8)
- ENPEP (glutamyl aminopeptidase)
- PDCD4 (programmed cell death 4)
- SRD5A1 (steroid 5 alpha-reductase 1)
- RRAS2 (RAS related 2)
- GPR183 (G protein-coupled receptor 183)
- PTHLH (parathyroid hormone like hormone)
- MUC1 (mucin 1, cell surface associated)
- ITGB3 (integrin subunit beta 3)
- SLC11A2 (solute carrier family 11 member 2)
- MXI1 (MAX interactor 1, dimerization protein)
- ITGBL1 (integrin subunit beta like 1)
- FAM171A1 (family with sequence similarity 171 member A1)
- SLC26A2 (solute carrier family 26 member 2)
- CTDSP2 (CTD small phosphatase 2)
- STEAP1 (STEAP family member 1)
- AOC1 (amine oxidase copper containing 1)
- RRAGD (Ras related GTP binding D)
- LRRFIP1 (LRR binding FLII interacting protein 1)
- ASCL1 (achaete-scute family bHLH transcription factor 1)
- CHI3L1 (chitinase 3 like 1)
- RHOBTB3 (Rho related BTB domain containing 3)
- TFAP2B (transcription factor AP-2 beta)
- NLRP2 (NLR family pyrin domain containing 2)
- IGF2BP3 (insulin like growth factor 2 mRNA binding protein 3)
- LTBP1 (latent transforming growth factor beta binding protein 1)
- FOLH1 (folate hydrolase 1)
- TCTN1 (tectonic family member 1)
- PNP (purine nucleoside phosphorylase)
- MFAP3L (microfibril associated protein 3 like)
- TWIST1 (twist family bHLH transcription factor 1)
- HOXC10 (homeobox C10)
- AFF1 (ALF transcription elongation factor 1)
- NIBAN1 (niban apoptosis regulator 1)
- ALAD (aminolevulinate dehydratase)
- TM9SF3 (transmembrane 9 superfamily member 3)
- ZBTB18 (zinc finger and BTB domain containing 18)
- WFDC2 (WAP four-disulfide core domain 2)
- SERPING1 (serpin family G member 1)
- LTF (lactotransferrin)
- DYNLT3 (dynein light chain Tctex-type 3)
- CAPG (capping actin protein, gelsolin like)
- RARRES1 (retinoic acid receptor responder 1)
- NFE2 (nuclear factor, erythroid 2)
- RAB11FIP1 (RAB11 family interacting protein 1)
- ARHGAP44 (Rho GTPase activating protein 44)
- IFITM1 (interferon induced transmembrane protein 1)
- CLDN10 (claudin 10)
- GLIPR1 (GLI pathogenesis related 1)
- GALNT12 (polypeptide N-acetylgalactosaminyltransferase 12)
- PRPF4 (pre-mRNA splicing tri-snRNP complex factor PRPF4)
- IL13RA2 (interleukin 13 receptor subunit alpha 2)
- TTC39A (tetratricopeptide repeat domain 39A)
- MICAL2 (microtubule associated monooxygenase, calponin and LIM domain containing 2)
- WT1 (WT1 transcription factor)
- MMP12 (matrix metallopeptidase 12)
- HOMER1 (homer scaffold protein 1)
- CTSS (cathepsin S)
- UCHL1 (ubiquitin C-terminal hydrolase L1)
- CYP1B1 (cytochrome P450 family 1 subfamily B member 1)
- MMP7 (matrix metallopeptidase 7)
- COL3A1 (collagen type III alpha 1 chain)
- C6orf62 (chromosome 6 open reading frame 62)
- LOC100505650
- AQP1 (aquaporin 1 (Colton blood group))
- GFPT2 (glutamine--fructose-6-phosphate transaminase 2)
- BACE2 (beta-secretase 2)
- COL15A1 (collagen type XV alpha 1 chain)
- UCP2 (uncoupling protein 2)
- CA12 (carbonic anhydrase 12)
- MYO6 (myosin VI)
- DMBT1 (deleted in malignant brain tumors 1)
- PLAAT4 (phospholipase A and acyltransferase 4)
- CA1 (carbonic anhydrase 1)
- SYNE3 (spectrin repeat containing nuclear envelope family member 3)
- TSFM (Ts translation elongation factor, mitochondrial)
- PRKAR2B (protein kinase cAMP-dependent type II regulatory subunit beta)
- ADD3 (adducin 3)
- TXNIP (thioredoxin interacting protein)
- EFHD1 (EF-hand domain family member D1)
- TNFSF10 (TNF superfamily member 10)
- SERTAD2 (SERTA domain containing 2)
- BSPRY (B-box and SPRY domain containing)
- BCL2 (BCL2 apoptosis regulator)
- EEF1AKMT3 (EEF1A lysine methyltransferase 3)
- POSTN (periostin)
- PROM1 (prominin 1)
- MLF1 (myeloid leukemia factor 1)
- MSX1 (msh homeobox 1)
- CRISPLD2 (cysteine rich secretory protein LCCL domain containing 2)

Down-regulated or lower (91):
- ABCC3 (ATP binding cassette subfamily C member 3)
- ACD (ACD shelterin complex subunit and telomerase recruitment factor)
- ADIRF (adipogenesis regulatory factor)
- AKAP1 (A-kinase anchoring protein 1)
- AKR1B10 (aldo-keto reductase family 1 member B10)
- AKR1C3 (aldo-keto reductase family 1 member C3)
- ALDH3A1 (aldehyde dehydrogenase 3 family member A1)
- ALDH3A2 (aldehyde dehydrogenase 3 family member A2)
- APOC1 (apolipoprotein C1)
- ARHGDIA (Rho GDP dissociation inhibitor alpha)
- ARPP19 (cAMP regulated phosphoprotein 19)
- BEX1 (brain expressed X-linked 1)
- C1QA (complement C1q A chain)
- C1QB (complement C1q B chain)
- CALR (calreticulin)
- CANT1 (calcium activated nucleotidase 1)
- CAST (calpastatin)
- CCL20 (C-C motif chemokine ligand 20)
- CCN1 (cellular communication network factor 1)
- CCNB2 (cyclin B2)
- CDH11 (cadherin 11)
- CDH2 (cadherin 2)
- CEACAM6 (CEA cell adhesion molecule 6)
- CLTC (clathrin heavy chain)
- CYP4B1 (cytochrome P450 family 4 subfamily B member 1)
- DHCR24 (24-dehydrocholesterol reductase)
- DPYSL2 (dihydropyrimidinase like 2)
- EBP (EBP cholestenol delta-isomerase)
- EFEMP1 (EGF-like fibulin extracellular matrix protein 1)
- EFNA1 (ephrin A1)
- EPHA3 (EPH receptor A3)
- ERBB2 (erb-b2 receptor tyrosine kinase 2)
- EXT1 (exostosin glycosyltransferase 1)
- EZH2 (enhancer of zeste 2 polycomb repressive complex 2 subunit)
- FABP5 (fatty acid binding protein 5)
- FASN (fatty acid synthase)
- FGG (fibrinogen gamma chain)
- GINS2 (GINS complex subunit 2)
- GSAP (gamma-secretase activating protein)
- HEATR1 (HEAT repeat containing 1)
- HLA-DPA1 (major histocompatibility complex, class II, DP alpha 1)
- HLA-DPB1 (major histocompatibility complex, class II, DP beta 1)
- HLA-DRA (major histocompatibility complex, class II, DR alpha)
- HMGCS1 (3-hydroxy-3-methylglutaryl-CoA synthase 1)
- HOPX (HOP homeobox)
- ID3 (inhibitor of DNA binding 3)
- IGHM (immunoglobulin heavy constant mu)
- IGL (immunoglobulin lambda locus)
- IGLL1 (immunoglobulin lambda like polypeptide 1)
- IGLL3P (immunoglobulin lambda like polypeptide 3, pseudogene)
- KRT81 (keratin 81)
- LDLR (low density lipoprotein receptor)
- LRIG1 (leucine rich repeats and immunoglobulin like domains 1)
- MAGED2 (MAGE family member D2)
- MARCKS (myristoylated alanine rich protein kinase C substrate)
- MKNK1 (MAPK interacting serine/threonine kinase 1)
- NDN (necdin, MAGE family member)
- NME1 (NME/NM23 nucleoside diphosphate kinase 1)
- NR2F2 (nuclear receptor subfamily 2 group F member 2)
- NUSAP1 (nucleolar and spindle associated protein 1)
- OXA1L (OXA1L mitochondrial inner membrane insertase)
- PCLAF (PCNA clamp associated factor)
- PID1 (phosphotyrosine interaction domain containing 1)
- PON2 (paraoxonase 2)
- PRDX2 (peroxiredoxin 2)
- PSPH (phosphoserine phosphatase)
- PUF60 (poly(U) binding splicing factor 60)
- RAE1 (ribonucleic acid export 1)
- RARRES2 (retinoic acid receptor responder 2)
- RIN2 (Ras and Rab interactor 2)
- ROBO1 (roundabout guidance receptor 1)
- RPL37A (ribosomal protein L37a)
- RPL38 (ribosomal protein L38)
- S100P (S100 calcium binding protein P)
- SCD (stearoyl-CoA desaturase)
- SERPINB5 (serpin family B member 5)
- SERPINE2 (serpin family E member 2)
- SHC1 (SHC adaptor protein 1)
- SMPDL3A (sphingomyelin phosphodiesterase acid like 3A)
- SNRPB (small nuclear ribonucleoprotein polypeptides B and B1)
- SNRPB2 (small nuclear ribonucleoprotein polypeptide B2)
- SNX7 (sorting nexin 7)
- TGFBI (transforming growth factor beta induced)
- TIMP3 (TIMP metallopeptidase inhibitor 3)
- TM4SF1 (transmembrane 4 L six family member 1)
- TXLNA (taxilin alpha)
- TYMS (thymidylate synthetase)
- VCAM1 (vascular cell adhesion molecule 1)
- XBP1 (X-box binding protein 1)
- YWHAE (tyrosine 3-monooxygenase/tryptophan 5-monooxygenase activation protein epsilon)
- ZHX2 (zinc fingers and homeoboxes 2)
